Silenced gene: URGCP
Species: Homo sapiens
Database: CM4AI KOLF21J CRISPRi Gene Perturbation Atlas, Harmonizome

Up-regulated genes (199):
H2BW2, HLA-G, PIWIL1, LIF, HLF, PRR23A, PCDHGB1, SPDEF, CLNK, PCARE, ABCA8, MYL6, TOP1MT, R3HDML, TMEM126B, REV3L, GRIK2, LHB, UNC13C, ZNF844, MAT2A, ANKRD2, GYS2, WNT16, AQP10,
LRRC45, SLFN12L, C11orf87, SFTPB, CTAGE4, UGT2B7, ANKRD18A, TMEM225, SH3TC1, C2orf66, CEACAM21, ZNF77, GNB5, CH25H, CELF3, FBXO39, TNFRSF14, MYOCOS, C19orf38, ATP6V1B1, CD209, PRRX1, IREB2, MYO1C, ADRA1B,
AGR3, ERVFRD-1, CFAP47, CALML5, PDZD9, SRMS, LPAR2, CCDC50, EGFL6, TYRO3, CCR7, BRDT, NLRP5, TPSD1, SLC7A4, FAM9C, MS4A4A, SQOR, AKR1B15, HNF1B, CYP2D6, NDP, VSIR, TBX3, MAPK1,
EPYC, FKTN, PLGLB2, MAB21L4, SYNE3, FNDC1, GALNT5, ATP2C2, NBR1, PEX11A, DEFB123, COL19A1, GRP, PAPOLB, NOX1, CLEC7A, OSR1, IRF2BP1, PAGE2B, OASL, LTN1, DGKH, SULT1A4, SMYD1, NUTM2A,
SMIM45, UCP1, FOXD4L5, MYL10, LRRC10B, ALB, CALHM1, SRARP, RASGRF1, CYP8B1, SELENOM, MYF6, SLC5A7, RSU1, IDI2, NGB, ANXA1, TUBAL3, SOWAHD, CHI3L1, CSAG2, ZMAT1, GPHN, FCN1, TMPPE,
PNPLA3, OR1C1, SERPINB11, DEFA5, SFTA2, RASA4, ZAR1, SHCBP1L, MSMP, NPFF, FTCDNL1, DNAI7, ZNF705D, HAND2, SERPINA11, CPAP, ITGB2, GMNC, ARL5C, GREM1, SNX6, DNMT3B, SNW1, HBE1, COPZ2,
LRRN4CL, ERCC4, CSF3R, ZP1, SULT1A3, VPS28, LOC124900192, FAAP24, EMCN, LRRC36, GIMAP8, IGFL3, IZUMO4, SLC35G6, PDYN, TBX1, MAJIN, TPH1, NKX2-5, DBF4B, AGR2, ITGB7, TMEM176A, SPINK13, EREG,
BATF, C1GALT1C1L, GNGT2, TFPI, FBXO47, MS4A5, DNAJB13, FPR2, OR2T8, CDK5RAP3, C12orf57, CC2D1A, ASDURF, CDC27, ACTL8, DIO1, CYBB, KRT17, OR2AT4, CTXN3, ZNF143, OR7C1, KCNV1, INHBC
